Organism: Homo sapiens
Source: Harmonizome dataset LINCS L1000 CMAP CRISPR Knockout Consensus Signatures
Set type: gene perturbation
Association: gene-gene associations by differential expression of gene A following perturbation of gene B
Measurement: gene expression by L1000 assay

Increased expression (249):
MAP7, AZGP1, HSPA1A, SCGB2A2, APOD, SLC38A1, TCN1, TFPI2, LTF, SCGB1D2, QPCT, ASNS, GNG11, KRT15, EIF1AY, NRCAM, SOX9, HMGCS2, TFF1, MMP7, KDM5D, S100P, DDX3Y, SULT1C2, CEBPG,
AOC1, RAD23B, CA12, TESC, AGR2, ALDH1A1, TPD52L1, KCTD12, GAL, GRIA2, GJA1, HIRA, KRT19, PTGER4, TBC1D4, PLAAT3, HMOX1, MYB, TACSTD2, ISG20, SERPINB5, CHI3L1, PDGFA, BEX1, CXCL2,
PRUNE2, GATA2, BTG1, CDH3, STAG3, SMURF2, CXCL5, CEACAM6, CAST, G0S2, KLF4, SPRY2, DMTF1, GALNT7, SLC25A46, TMEM176B, PTGDS, HNRNPA1, TMEM158, CXCL11, LGALS4, DDIT4, CTSE, BIRC3, HPGD,
MYO6, PDIA3, CXCL3, VEGFA, CXCL8, SCPEP1, PAN2, ORC1, RGS13, ICA1, CEMIP, ZBTB38, VCAM1, TCAF1, MS4A3, P2RX5, CIAO3, KBTBD11, TRIB3, NCAN, CXCL13, FXR1, DNAJC7, EFHD1, HLA-DOB,
LSM5, CDC42SE1, PCDH9, VIM, DNAJA3, PSAP, CENPE, NEBL, SULF1, S100A8, CHI3L2, HAND2-AS1, CYB5R2, RPS4Y1, ARPC5L, RFX5, ARGLU1, NOX4, ZNF277, SAT1, HSPB8, NAPG, UBE3C, CYB5A, EEF1A2,
ADM, PLPP2, LRP2, NOVA1, EHD3, BMP7, COG5, NOL3, BTF3P11, ZNF83, PROM1, PLA2G4C, NOP56, RALA, UXT, NTRK2, PRG2, EIF5, GPR17, AIM2, EHHADH, MMP12, CRP, TNFAIP2, CLDN4,
DEPTOR, GRN, CX3CR1, GABRP, AKAP12, APBA2, GCH1, ABHD2, TPP2, SOCS1, BAG3, ACSL1, MRPS31, EGR1, HBEGF, ALOX5, CEACAM1, JAK2, BAMBI, NAV3, PLCB4, ZNF107, CRYAB, CCNA2, MSH6,
ITPR1, SYT1, PFKP, CXCL1, SQSTM1, RSRC1, OLIG2, CEACAM5, SRSF10, BTK, PRKD3, ROPN1B, RND3, FSD1, PARM1, CEP15, GSK3B, FAM107A, CREB5, SLC7A5, CTBP2, RAD17, SHB, PXDN, SGK1,
HGD, GLDC, TMPRSS2, CDC16, GALC, GSAP, ARHGEF2, MARCHF3, PDE4B, SCN3A, MKNK2, ESR1, INHBA, MTCL1, HOXC6, RAP2A, RNASE2, IER3, INTS6, LTB, ARHGEF6, TBC1D31, KRT7, CALB1, SFRP4,
KRT23, MAP3K5, SEMA5A, ZNF532, PTN, NT5E, RIPK2, RCAN1, LY75, SLC12A2, SLCO1B3, MAOB, CORO1C, CEACAM8, MCM2, FOXG1, NUPR1, TIPARP, GABBR1, PCCB, PTK2B, EEIG1, DYNC1LI2, ASCL1

Decreased expression (250):
SELENOP, GAPDH, COL4A5, MBOAT7, PRDX2, COQ8A, THBS1, JCHAIN, AKR1C2, ANPEP, CXCR4, LAPTM4B, UBE2E3, CYCS, CD74, PALMD, SST, IFITM1, ID1, PLAT, AKR1C1, DMD, DLK1, LPCAT1, LAGE3,
S100A2, DKK1, SIRT3, SMC1A, FGFR3, TIMP3, SERPINA1, PLAGL1, PDGFC, A2M, ZNF395, MT1E, LYPD1, MPP1, CADM1, GRB7, EPHB2, PDGFD, F2RL1, MT2A, MPZL2, SLPI, LTBP1, S100A7, BTG3,
FRZB, AQP3, AQP9, LCP1, TMX4, MT1F, SDC2, MUC16, ID2, QPRT, SCGB1A1, STXBP2, DPYD, MDFIC, ITSN1, CYP1A1, CCNB2, PI3, WNT5A, COL1A2, DHRS11, SCAND1, UQCRC1, MAMLD1, PER3,
TSPAN4, SLC2A4RG, L1CAM, FBLN1, IL1R1, RNF167, EPAS1, GPM6B, NPY1R, SPINK5, PDZD2, FOXF2, ST6GAL1, COL18A1, GPRC5A, EREG, EMP1, ADGRA3, KRT17, HELLS, TGFBR3, LRRC17, CD14, DAXX, NID1,
ARL6IP1, SLC26A2, TMT1A, PBLD, CHKB, ISG15, MCOLN1, CLTB, PBX3, CCL4, FN1, CXCL14, ASS1, TYRP1, NXN, STAB1, SLC22A4, SPARCL1, RAB38, COL3A1, NVL, SPOCK2, ENO3, ST6GALNAC2, LUM,
ARL3, BMPR1A, ROBO1, RPN2, PSMD10, CHRDL1, PEG10, CLEC7A, ZIC1, SEMA3C, TGFB1, SPON1, SMARCA1, PDLIM1, COL21A1, TIMM8B, XCL1, MEIS1, APOB, MT1G, CPVL, NR3C1, CRIP2, AHSG, CNTN1,
BMP5, SKP1, MT1HL1, FBN2, MDK, LGR4, KIF20A, MAB21L2, SC5D, ABCC3, AVPI1, HLA-DRB1, NCKAP1, ERGIC3, USP13, CALR, PMEL, RPA3, CD44, MT1H, HSPA8, COL4A6, RAB9A, DERA, FOSL2,
GPX1, GCHFR, CPM, IL10RA, OBSL1, HIGD1A, SEPTIN10, HADHA, TBCD, DSP, CD53, KCNAB2, PID1, PXMP2, ODAM, MMP13, HLA-DRA, RDX, ITIH2, DNASE1L3, DENND1A, SNX11, LYZ, DIRAS3, CYBRD1,
DHRS9, CPNE1, RRP12, SCARA3, SEC23A, NSG1, BAG6, HOXD1, CTSC, FZD6, HNRNPA3, SMAD6, LAMA5, ADI1, FASN, ISYNA1, GPC3, TYROBP, MFAP3, MOK, LDOC1, UPK1B, SERPINB8, KLHL23, CLIC3,
TULP3, CABIN1, IGSF3, FZD2, PRDX3, CLIC5, BACE1, MXRA8, MMP10, HOMER3, EHBP1, HMGB3, MECOM, CUTA, SOX17, MXRA7, KLRB1, MERTK, STOM, NDN, PIGC, GYG2, CHN2, SOWAHC, TADA2A

Gene set: ARFRP1
ADP-ribosylation factor related protein 1. The protein encoded by this gene is a membrane-associated GTP-ase which localizes to the plasma membrane and is related to the ADP-ribosylation factor (ARF) and ARF-like (ARL) proteins. This gene plays a role in membrane trafficking between the trans-Golgi network and endosomes. Alternatively spliced transcript variants encoding different isoforms have been identified. [provided by RefSeq, May 2012] (NCBI Entrez Gene Database, 10139)
Link: https://ncbi.nlm.nih.gov/gene/10139
